Organism: Homo sapiens
Source: Enrichr library LINCS L1000 Chem Pert
Set type: genes differentially expressed after treatment with a drug or compound
Resource: https://clue.io/

Up-regulated or higher (180):
UCP2, PINK1, FCGBP, PDZK1IP1, IFI44, PDZK1, DHRS7, DDIT4, FUCA1, TPP1, PROM1, TPD52L1, ZHX2, BTN2A2, TMEM59, IFI27, NEAT1, REG3A, IRF7, AMDHD2, GLS, TSPAN1, FOXO3, AUH, CBLB,
EFNA1, HLA-E, SOS2, REG1A, MAGEA6, SEL1L3, TSPAN31, GOLPH3L, SEPHS2, IFI6, TSC22D3, QPRT, AMACR, DNAJB2, PLPP3, GATD3, PRR15L, CEACAM6, VPS13C, TNFSF10, IFIT1, FAM13A, BBX, PBLD, ADH1C,
ACKR3, KDM5A, VAMP8, ISG15, MME, MAGEA3, POLD4, GAS1, TST, MYLIP, VAT1, ANK3, CFB, ACAA1, HDAC6, TOX3, ERBB2, HECA, CEBPA, CYFIP2, SERPINF1, TSPAN13, SH3BGRL, CEACAM5, RARRES1,
ELF3, HMOX1, COX5B, WDTC1, IFI35, GSDMB, TMT1A, PRSS8, DECR1, TXNIP, JUN, YPEL5, LCN2, HOXC6, FOLR1, KLHL24, MX2, SIDT2, RSRP1, AOC1, RABGAP1L, SOX4, PSMB8, CTSA, PROS1,
VPS13B, OSR2, ATP9A, WBP1L, CASP7, SLPI, H2BC5, MNAT1, SELENOP, DAPK1, SLC38A6, SESN1, SPINT1, BCL6, BBS1, TTC39A, ZSCAN31, MX1, PRKCD, CALCOCO1, RPL31, PIK3C2B, MVP, WFDC2, H2AC6,
MAF, SLC67A1, HEY1, PBXIP1, BST2, CDC50B, KLF5, ERBB3, IRF9, HERC6, NBR1, DEFB1, SELENBP1, SIX1, MGST3, KRT20, SPINT2, CDKN1C, OPTN, ACSF2, BNIP3L, GPX3, DDX60, SLC4A4, RETREG1,
ETNK1, GRN, PIK3R3, GCC2, SULT1A1, ITM2C, PHYH, PIK3IP1, SLC3A1, GSN, BDH2, PIK3R1, RAB9A, HBP1, CCNG2, BAZ2B, MAGEA12, PAN2, NCK2, ORAI3, GABARAP, ANXA4, CIRBP, MXI1, NUPR1,
IDS, SLC44A4, SI, FOXO4, GABARAPL2

Down-regulated or lower (155):
GREB1, GEM, ABCE1, PTGS2, DDX21, LRP8, THBS1, PHLDA1, TSPAN5, SPRY2, FABP5, CENPU, HSPA8, OGFOD1, H2AX, CKS1B, NOP56, ENO1, PA2G4, DUSP6, DKK1, TPM4, YKT6, CCND1, ELOVL6,
HJURP, UBE2C, SNRPB, CD320, MCM5, DLC1, MELK, NME1, LIG1, CHEK1, CCNF, RFC3, EPHA2, HMGB2, PEA15, MCM10, ADAM9, GTSE1, HBEGF, LMNB2, MAFF, CPE, CNN3, CDK1, PEG10,
BIRC5, HPRT1, RRS1, MRTO4, SQLE, SLC7A1, IER3, IPO5, HSPD1, CDC20, CTNNAL1, CSE1L, POLD2, CEMIP, PAICS, PNP, CCN1, PLK1, SLC43A3, NELL2, CACYBP, PRMT1, TK1, ITGA6, GNG11,
EIF1AX, TYMS, BYSL, PPAT, NOLC1, FN1, RRM2, DPH2, RUBCNL, CAVIN1, ANXA1, FST, AGPAT5, MCM2, LEF1, TACC3, UBE2S, DTL, SRM, MAD2L1, MCM7, GINS2, KCTD12, RANBP1, CDCA4,
TPX2, ECM1, SERPINE2, C1QBP, CCNA2, UCK2, RRM1, MKI67, HSP90AB1, LOXL1, PHLDA2, PCNA, GAL, EREG, KIF18B, MYC, MYBL2, KPNA2, MCM3, CDC25A, ODC1, PUS7, CAV1, MCM6, NIBAN1,
CDC6, TMEM158, AURKA, ATAD2, MYBL1, CDCA8, ZWINT, ASNS, TRIP13, HACD3, NT5E, NOP16, SUV39H1, FEN1, UPP1, NCAPG, VRK1, SLC7A5, PYCR1, MRPL3, BOP1, TOP2A, DKC1, FOSL1, TCL1A,
MCM4, CTPS1, NPM3, FAM216A, CCDC85B

Gene set: LJP006 HT29 24H-selumetinib-10
